Organism: Homo sapiens
Source: Enrichr library LINCS L1000 Chem Pert
Set type: genes differentially expressed after treatment with a drug or compound
Resource: https://clue.io/

Up-regulated or higher (43):
ACSF2, ACTL7A, ADSL, APOE, ARID3B, ARL4A, ARPC2, ART3, ATP6V0E1, BEX4, CASKIN2, CCDC177, CCR1, CLCNKB, DAP, DCAF11, DDB2, DECR2, ERG, IL6ST, INF2, ING1, ITCH, KCTD14, NABP1,
NEU2, NPAS2, NR0B1, NR0B2, PIN1P1, PKP3, PVR, RFC5, SRCAP, STXBP1, SULT1E1, SYNRG, SYTL2, TBC1D1, TCF21, UBR7, ZNF148, ZNF492

Down-regulated or lower (22):
- AASDHPPT (aminoadipate-semialdehyde dehydrogenase-phosphopantetheinyl transferase)
- ADM (adrenomedullin)
- AKT1 (AKT serine/threonine kinase 1)
- ALPK3 (alpha kinase 3)
- APPBP2 (amyloid beta precursor protein binding protein 2)
- CDC6 (cell division cycle 6)
- CENPN (centromere protein N)
- CNTFR (ciliary neurotrophic factor receptor)
- DSP (desmoplakin)
- ELK4 (ETS transcription factor ELK4)
- EPS8L2 (EPS8 signaling adaptor L2)
- FOS (Fos proto-oncogene, AP-1 transcription factor subunit)
- FOXG1 (forkhead box G1)
- GAD1 (glutamate decarboxylase 1)
- IL1B (interleukin 1 beta)
- KLHL21 (kelch like family member 21)
- MELK (maternal embryonic leucine zipper kinase)
- MSH6 (mutS homolog 6)
- NPRL2 (NPR2 like, GATOR1 complex subunit)
- SLITRK2 (SLIT and NTRK like family member 2)
- TRIB1 (tribbles pseudokinase 1)
- TSPAN3 (tetraspanin 3)

Set: CPC008 A375 6H-ncgc00185087-01-10.0
